Organism: Homo sapiens
Source: Enrichr library LINCS L1000 Chem Pert
Set type: genes differentially expressed after treatment with a drug or compound
Resource: https://clue.io/

Up-regulated or higher (15):
ARID4A, KRIT1, ALMS1, ATN1, IGHM, CCND2, CYP2R1, DNAJB4, GYS1, ENTREP3, GRIK1, SNHG20, AAGAB, IL17RC, ANGPT2

Down-regulated or lower (8):
- BTD (biotinidase)
- CCDC40 (coiled-coil domain 40 molecular ruler complex subunit)
- CILP (cartilage intermediate layer protein)
- DDX27 (DEAD-box helicase 27)
- GNAT1 (G protein subunit alpha transducin 1)
- HTR2C (5-hydroxytryptamine receptor 2C)
- PKLR (pyruvate kinase L/R)
- PLEKHH3 (pleckstrin homology, MyTH4 and FERM domain containing H3)

Gene set: CPC015 MCF7 6H-deracoxib-10.0
